Gene set: Thiamet G
Species: Homo sapiens
Database: Harmonizome dataset DeepCoverMOA Drug Mechanisms of Action
Link: https://pubchem.ncbi.nlm.nih.gov/compound/135566354
Set type: drug perturbation
Association: gene-small molecule associations by differential expression of gene following small molecule perturbation
Measurement: protein expression by mass spectrometry

High expression (100):
AZGP1, ADCY9, LRP1, SLC26A11, DCHS1, PTPRB, ADPRH, CNTLN, SAXO6, KMT2B, KSR2, SRD5A3, SUPT7L, LRIG3, ELAPOR2, TMEM64, TRIM29, S100A2, OGA, ZNF652, FZD3, PIK3C2B, TDRD9, FGG, ADCK1,
RGN, ADCY10, TCHP, PIP, FBXL3, B2M, ZNF275, TFAP2C, ENC1, EGR1, ZNF100, ODC1, RABEP2, RPL26, ZG16B, MBP, SHLD2, PPP2R3A, CHSY3, ZNF22, ARFIP1, RPL10L, FAT4, VWA1, DUSP6,
VAMP8, EEF1A1, ISCA2, BAHCC1, GM2A, KLHL13, B3GNT3, GREB1L, ANXA6, AEN, TRMT2B, ANKRD10, ZNF669, TMEM200A, SLC6A6, IQCE, TLE1, DSC2, LGALSL, NPNT, MTUS2, CRYBG1, FAM171A2, SH3RF2, NRP1,
PPIL2, PFN2, PRKRIP1, NOP10, ZNF496, ELK1, HMBOX1, TSR2, SEC14L2, PSMG4, ITGB3BP, TRIM11, MAP3K6, ZFP37, SMTN, SYNE1, ZIC2, PBX3, RLIM, PKMYT1, TWSG1, SOX13, ZNF584, GPN2, ABTB3

Low expression (98):
OGT NPDC1 TNFSF9 SQSTM1 ZNF341 ZFP62 HMGN4 AKR1C2 TMEM59 H2AC18 TMOD2 BANF1 ITPRIPL2 TNFAIP1 LRRC46 TTLL5 OSGIN1 SPIRE1 FHIT ARID5B EPM2AIP1 ZBTB44 ZBED2 SAMD12 HBA1
ZDHHC12 COL14A1 GGT2P C19orf25 TMEM120A PEMT ABHD4 ABCC3 POMP PIM1 ENPP5 ZNF160 NCBP2AS2 TMEM184A DNAJB2 PAH MISP3 ATF6B HINFP HMOX1 PCYOX1L ABCC5 NKD2 RFNG SEMA4G
ZNF175 CYP4F11 ZFP1 SLC25A26 C18orf32 MTRES1 TNFRSF10D IFT70A TBC1D32 MED8 KLHL22 MTIF3 TDRKH MYL3 CDC37 COA4 ZNF672 SAYSD1 SRXN1 HINT2 SH3BP5 SLC9A1 IFT27 SHANK2 RHBDD1
RAD51D PMF1 TMEM219 MUC16 C1orf122 TMEM41B TMSB10 LMLN NRBP2 F13A1 SCAND3 THNSL1 MED30 DSE PPP2R5B BBS2 SYDE1 KLHDC2 NIN HEMK2 NAIF1 PLEKHB2 BLTP1
